# STK24 knockdown 96h HEPG2

Organism: Homo sapiens
Source: Enrichr library L1000 Kinase and GPCR Perturbations
Set type: genes differentially expressed after knockdown, knockout, mutation or overexpression of the named gene
Resource: https://clue.io/

Up-regulated or higher (300):
RNF17 CHAT FOXP3 GPR137 H2AC4 LOC441601 FAM106A UBB MLH3 ASTN1 SLC25A42 CHRNE GPR50 ARL4D DMRT1 SLITRK2 LIM2 TUT1 GPR162 ARHGAP33 MAPK11 CHRNB4 PRICKLE3 FBXW4P1 TEX13A
USP29 NEU2 GRM4 MKRN7P TPT1 GDAP1L1 ACVR1B ADCY10 CSNK1E FABP2 PGF FOXC2 RHO PTGDR SLC25A14 RINT1 CIC GFRA3 KDM5B NR4A1 RAE1 P2RX6 AGAP2 STX6 CAMK1
WDTC1 CRHR1 CC2D1A RPL18 ZNF771 MYBBP1A TECTA SPATA6L CACNA1I SLC13A2 DGKB AOC4P IGHMBP2 KCNQ4 WRNIP1 S1PR2 ANGEL1 ATP4A FGF22 TMEM59L OR2H1 SAMD14 ERICH1 DKFZP434A062 NHERF4
SAFB2 SEC31B OCLM YY1AP1 PCDHA3 SOX15 NOVA2 C5AR2 BICRA SLC9A5 CELF3 GSTT4 TRAP1 MED25 FBXO41 GLP1R PIWIL2 MLN ARHGAP10 TBX4 ICAM5 PHKA2 TCF25 EDRF1 MAPK8IP2
LRCH1 CHRNA4 RFX1 KCNA4 OR10H1 KIAA1614 COLEC10 RHBDL1 PACS1 ARTN KCNQ2 KIF25 URB1 KAT2A BAZ2A ONECUT1 TBKBP1 SGSM2 ALPG EVX1 NEIL1 TAOK2 SEC14L4 H2BC11 RPS10
CYP46A1 GNL3LP1 SQSTM1 GFRA2 SMARCD1 EED TBX6 OSBPL7 RIC3 CCDC85B ZFHX2 IDUA MAST1 CACNG5 DCAF13 SAA3P PDK2 FLJ11710 PRDM9 OR3A3 TLX2 OR5I1 ANKMY1 MADD SMAD9
SP2 CPNE6 IPPK WNT16 CHERP SPTBN2 SMG6 R3HDM1 PNMA3 DYM SCNN1D TRAPPC10 NR5A1 CHD5 TONSL IGLV4-60 DOC2A NFATC4 B4GALNT1 HIP1R DCAF15 GRK1 ADGRB3 ESS2 FOXN1
TTLL5 EEF1AKMT2 HNRNPH1 MAGEC3 LOC157562 C3orf36 EIF4A1 NUFIP1 DUS2 SSTR2 MINK1 SYT5 SP3P SETD4 MASP1 SLC28A1 RNPEP SIX5 MAPK4 PPIEL LOC100130741 NPFFR1 IGHA1 CDK13 ZZEF1
KCNJ4 KCNJ14 SLC25A22 MAU2 LOC100130331 POU6F1 PLA2G6 ARHGEF11 QTRT1 RPS15 BTRC RRP12 TMEM120B CCT8 THRA COPS7B IGSF9B GAPDH KCTD13 BLMH INHA METAP1 USP14 LINC00574 DUSP26
H2BC12 CACNA1G DNAJB14 ADAM20 OPA1 RPL23A STMN3 SMG7 CNOT4 NFS1 IRF2BP1 TLE6 GTPBP1 SLC34A1 DYRK1B GSK3A ATXN2L PAK5 CNGB1 PRX GIP PTCH1 TBX1 IL21 NISCH
ZBTB7A GPR4 CYLC1 CDC14A MIEF1 RPS2P45 PRMT8 RPS18 MRM1 DVL3 NEUROD4 STAU1 IFNA6 PIP5K1C OPN1SW RFPL1S ASMTL-AS1 DGCR8 SENP3 MMP16 PPIL2 ENGASE REPS1 SCLY AFG2B
HSF4 SNAPC4 FRMPD4 FGF21 MIER2 DNAAF8 POM121L9P KIAA0408 GPR45 RPL7A GRIN2C TMEM121 PTPRS CACNA1B PTPN1 FRAS1 SEMA6B PRKCG ACADVL RPS6KB1 DTX3 DDX43 GRIK5 LRRC36 SHPK

Down-regulated or lower (300):
ASTE1, OPRM1, MTMR12, GCNT4, EIF2S2, CTNNA3, INSL6, PART1, ATXN3L, ZBTB14, SAR1A, NR6A1, CYP2U1, GPATCH4, TEF, CRYBB2, ATP11A, IFNA21, DKFZP547G183, RPS24, PSME1, RASSF7, SDHB, PHKG1, CEP250,
RAPSN, C1orf50, CHM, SAMD4B, METTL18, ULK4, PHLPP2, CRYBB1, CARS1, DDX28, SZRD1, SOCS7, COL9A1, NUDT7, CAPN11, PPARD, FAABTP, RNF2, NDUFA9, GGNBP2, LRRC23, OAZ3, AGO4, RUNX2, STX2,
ARRB1, MAPKAPK5-AS1, CHRNB3, ANXA2, ST3GAL2, SLC6A5, MIF, TACR1, CLDN9, PUS3, PLA2G3, OR11A1, OSGIN2, RBM7, EMX1, ZNF33B, PRR34, PTPRJ, CATSPERB, PSD4, CGGBP1, PLAAT2, CHAF1A, SIGLEC5, HTR1F,
RASA3, SPART, ZNF208, LCT, LOC730227, TRPC1, FGF23, ZNF202, SHMT2, OR7E36P, SCN1B, ENSA, PTPN11, FOXL1, ILRUN, ANK1, OTUD7B, SLC25A23, ATP1B4, SLC11A1, HTR1A, APOL6, ST3GAL4, CCHCR1, ARSB,
KCNA2, TDRD1, LRTM1, ANKRD2, HESX1, TOE1, FLOT1, PAFAH1B2, ZNF467, LINC00474, TRIM14, RPS13, SSX7, CENPO, HS3ST3B1, RWDD2A, PPCDC, CRYGC, TMLHE, TNP2, TUBB, PDPR, RBBP9, ZNF205-AS1, B3GALT1,
DCAF17, TAS2R14, SNN, TNN, PLEKHG3, EMILIN2, PRLH, MRTFA, KIR3DX1, EIF5B, CAPN10, HTR1D, PLEKHA8P1, DNAH17, SNAPC5, MYO9B, SAMD4A, NKAPD1, NDST4, GABRR2, GP6, GML, OR1A1, NMRK2, ZNF200,
NENF, ARHGAP45, ADPRH, HEMK1, MAP4, ASS1, LOC100507284, ART1, HSD17B1, DOK3, MYH13, FAM3A, KAT8, CCDC82, PSMC3IP, ORC3, SLC1A4, ASMT, ERC2-IT1, SLC14A2, IDI2-AS1, NAGLU, ZNF384, MOSPD2, TRPC3,
AKIRIN2-AS1, SZT2, SNRPB2, TMEM39A, IFNA7, SLC12A4, SCN10A, FAM149B1, BRAF, ELOA2, TPM1, ZKSCAN3, TADA3, MTMR8, GUCA1B, TLL1, SYDE1, NLE1, FYCO1, JAK2, TSR2, OR10C1, ABCA7, RLBP1, GIN1,
SLC66A1, EDC3, FILIP1L, RDH5, NSUN6, CEACAM4, PADI4, CRHR2, ADAM5, TCP11L1, FAM66D, CDX4, MUTYH, ZPR1P1, NDUFAF5, JAK3, HES2, TUB, STX4, RASSF8, TREML2, DSTNP2, C6orf47, POPDC2, CELSR1,
TOLLIP, KRT36, ASB7, ZNF442, TAPBP, MTNR1B, CLIC4, PSIP1, LOC100131825, PBOV1, PPIG, PPIAL4A, RIPK2, TOP3A, WARS2, ZFX, ZDHHC17, NIPSNAP1, ZNF471, CASS4, KANSL3, MEPE, RBMY2FP, UBE2D4, SLC6A6,
JPT2, CD22, LSS, FOXN3-AS2, KLHL35, MYO3A, PDLIM7, KCNQ3, CLUL1, SPTLC3, ABI2, SOCS3, PRAMEF11, PCYT1B, ZNF614, NF2, NRAP, RAD51, CLCN6, CRYBA1, HTT, PSMB5, ZSCAN32, RIPPLY3, NOS2,
SP1, BRAP, KRT38, DUS4L, KPNA4, PIN1P1, RPS27, AFF3, KRT35, ALKBH4, PIGP, THTPA, MTHFR, PPIL6, UBASH3A, TMC6, LILRA1, SLC2A6, DIPK2B, XYLB, SPAG7, HOXA6, YIPF6, ACSM1, NELFE
